# terguride-3096

Organism: Homo sapiens
Source: Harmonizome dataset CMAP Signatures of Differentially Expressed Genes for Small Molecules
Set type: small molecule perturbation
Association: gene-small molecule associations by differential expression of gene following small molecule perturbation
Measurement: gene expression by microarray

Increased expression (98):
ABCG1, ALOX5, AP3B2, APOBEC1, ARAP1, BGN, CASK, CASZ1, CBR3, CCL27, CDC14B, CDH6, CDKN1C, CDON, CLPS, CLTA, CNTNAP1, COL8A1, CPB1, CREM, CRH, CTTN, CYP2C9, CYP2D6, DDN,
DHX34, DOK3, EFNA3, EPS8L1, ETV7, FAM131A, FAXDC2, FEZ2, FGD1, FST, FUT5, FXYD3, GAD2, GALNT3, GLDC, GRM4, GYPB, HEXIM1, HOXB7, ICOSLG, IFITM1, IZUMO4, KCNH6, KCNJ5, KCNK1,
KPLCE, KRT17, LARS2, LPAL2, LRRC1, MAP4, MARCKS, MCM3AP, MPZL1, MXD4, MYCNOS, NCR2, NOP16, NQO1, NR4A1, NTF3, NTRK2, OR2H2, PALLD, PCBP4, PEX16, PFKFB4, PLSCR3, POLR2A, POLR2L,
POU2F2, POU2F3, PPARA, PRELID3A, RAD52, RASGRP2, RGS11, SCLY, SIGLEC1, SIX1, SLC22A17, SLN, SMTN, SNAPC2, SPATA2L, SPTLC2, TESK1, TGFB1, TNK2, TRPC1, ZNF205, ZNF219, ZNF384

Decreased expression (100):
ABCA7, ALPK1, ASPN, ATF7IP2, ATG2B, BCL2L2, BIRC3, BPHL, C1orf56, C21orf91, CAPN15, CBX4, CD1D, CD300C, CHPF, CLN6, CNTLN, COLQ, DCAF17, DGLUCY, DHX57, DNAJC28, EMSY, ERCC2, FAABTP,
FAM50B, FCGR1A, FOXO4, GABPA, GAMT, GPR22, GSTA4, GTF2A1, GTF2I, H2AC14, H2BC10, HERC3, IFIT2, IGLL3P, IL12B, IL18, ITGA2, KIAA0319L, KIF24, LILRA6, LMNB1, LOC390998, LRP3, LY6E, MBIP,
MBNL3, MEFV, MKRN3, MMACHC, MTMR12, NDE1, NINJ2, NLK, NOCT, NOD2, NPM3, NR1D2, NT5C, OCEL1, PANX1, PARG, PIAS3, PMCH, PROS1, RBM42, RPL23AP32, SLC16A4, SLC27A3, SLC35E3, SLC67A1-AS,
SLC8B1, SLC9A8, SOCS6, SPATA1, SPON2, ST7L, STX17, SUOX, TAPBPL, THEM6, TMEM156, TMOD3, TRAPPC14, TWSG1, VN1R1, VNN1, WARS2, WDR33, ZDHHC24, ZMAT5, ZNF197, ZNF254, ZNF350, ZNF606, ZNF667
